CELA2A
Homo sapiens, Harmonizome dataset LINCS L1000 CMAP CRISPR Knockout Consensus Signatures

chymotrypsin like elastase 2A (NCBI Entrez Gene Database, 63036)

Link: https://ncbi.nlm.nih.gov/gene/63036
Set type: gene perturbation
Association: gene-gene associations by differential expression of gene A following perturbation of gene B
Measurement: gene expression by L1000 assay

Increased expression (249):
RNASE1, HOPX, TNFSF10, GJA1, JCHAIN, IFI44L, SERPINB2, CXCL10, PSMD10, C1QA, S100A2, CXCL11, FABP5, EFNB2, DNAJA3, CTSH, IFI27, PGGHG, TPSAB1, CLEC2B, EMP1, AMDHD2, CD99, FIS1, MKNK1,
CD34, ARHGEF12, SLC16A1, KRT17, REG3A, GSTA4, ATP6V1D, RAB38, KRT6A, C1QB, BST2, CADM1, DAPK1, KRT16, HPGD, AKR1B10, ASNS, SPRR1B, CHI3L1, RIT1, CYB5A, SPARCL1, SSX1, PMP22, IL13RA2,
FCER1G, DEPP1, LGALS8, PTGS2, KRT6B, REG1A, CRCT1, SFTPB, PPIC, F13A1, DUSP14, CXCL13, PLS3, VPS72, USP18, HSPB1, BSG, HERPUD1, TGFBI, NXT2, MALL, XAF1, RBPMS, DIO2, CAV1,
MMP11, STAB1, SFN, CD320, CNN3, TSKU, VSIG4, MPPED2, FCGRT, FOXF1, KCNJ2, SH3GLB2, MS4A4A, PTP4A3, CASP7, RHOB, TM4SF1, KRT1, SPRR2B, SCEL, KRT14, TGM1, DSP, XIC, MET,
DUSP5, MRPS30, TCTA, SPON2, ELOVL5, SLC1A3, CD55, PLBD1, CD163, H2BC12, PILRB, COLEC12, GNG10, TCF12, ALOX5AP, IFI44, PDLIM1, KANK1, CDK5RAP3, LY6D, RASA1, LY96, PAN2, VAMP7, CHMP5,
FKBP11, MAN2A1, HPSE, FBLN1, FCER2, IFI6, MSX1, FMOD, ARID4B, TCEAL9, KCTD5, COMMD3, RSAD2, PCSK5, CASP1, RPS5, EZH2, GBP1, PLTP, IL1RN, HMG20B, DMPK, RIN2, RALB, SLURP1,
RHOA, CFTR, FSTL1, DLG1, POLR1D, FBXO11, COMMD10, ITGA7, FOXF2, PCK1, PBXIP1, TBX3, FCGR2A, IFIT1, BHLHE40, PI3, HMGCS1, GIMAP4, LAMP2, HILPDA, CRNN, MMP14, LEF1, TARS1, PRDX4,
ABCG1, SULT1C2, SMAD7, CEBPA, OLFML2A, ARFIP1, CCL8, MFAP2, DOCK9, IL18, ENTPD1, P2RY14, IFI16, TAGLN2, TNFRSF12A, TMEM259, TMPRSS11E, AP1S2, CCR1, ACTB, IL2RB, DCPH1, LGR5, FOSL2, GZMA,
TPST2, DAAM2, SAMSN1, CLDND1, OGT, ACTL6A, HNRNPH2, BMI1, SSBP2, DNAJB2, DSG1, APOBEC3G, ANKRD10, SPRY1, SFTPC, RBX1, IGF2R, AADAC, SPINK5, TLK2, JARID2, REXO2, ENO2, TMEM176B, RAB7A,
ATP6V1E1, PPL, CHN1, INSIG2, RCHY1, IGFBP2, PKP1, MS4A6A, MBNL3, CHIC2, CLPX, PCDH17, CD164, C1QTNF3, NDUFB3, GADD45G, CAMK1, TGM3, CCNG2, TAX1BP3, CLCN3, BNIP3, LRRC17, VKORC1

Decreased expression (250):
CXCL12, ALCAM, S100P, TSPYL5, LEFTY1, TFF1, PAPSS2, IFRD2, C7, TCN1, THBS2, WFDC1, PCDH9, COLEC11, MSMB, HOXC6, GUCY2C, CRISP3, VNN1, PCSK1N, PABPC4, IDH2, BPIFA1, PRKCA, RXYLT1,
SFRP1, SCGB2A1, MPO, THBS1, PDE4B, MAMLD1, GAS1, ASCL1, KCNJ16, NCOA3, NR2F2, RARRES1, MFAP3L, FBLN5, FAM171A1, STEAP3, DLK1, NT5E, COG7, EPRS1, CLDN10, P2RX5, PEG3, CLC, EEF1A2,
DEFA4, LY75, AK5, AKR1C2, CYP1B1, BID, NPTX2, NEBL, MKNK2, PBX3, PF4, MYH11, ADD3, PRKACB, MUC5AC, PADI2, IRX5, ACTA2, ASRGL1, PROM1, UGT2B28, CTDSPL, PPIB, PLN, GABRP,
UMOD, CPE, PLLP, MAP3K5, MSLN, CALB1, HS2ST1, CSGALNACT1, DNAJC6, CEMIP, BRCA1, HTRA1, PDGFRA, IMPDH2, DAXX, MAP7, PPP1R16B, ALDOA, PDE8B, SNAP25, CYFIP2, NGRN, CREB3L1, AHCY, LCN2,
LXN, CYBA, EPCAM, PHLDA1, HMGA1, NTS, STAT3, AOX1, AZIN1, SYT1, LRRN3, DKK1, CHGB, PTPRN2, CLDN8, SNCA, ACVR2A, POLR2I, FKBP5, WDR7, SRPX, DPYSL3, ANXA6, DDB2, HLA-DQA1,
NTRK2, EHHADH, DHTKD1, EIF5A, CTBP2, KYNU, GPD1L, YBX1, NUP93, ZFP36L2, PEBP1, GSTM3, SORL1, BPI, PPP3CA, PPBP, GOT1, PABPC3, FHOD3, ATP8B1, CCN2, F3, WASHC4, BLNK, INAVA,
ROBO1, KARS1, WWC1, MYBL2, CIRBP, CAMP, CRYM, PIP, ZBTB16, SH3YL1, PDIA3, KRT7, RASL11B, SLC27A2, SERPINA5, BTBD1, PTDSS1, ISYNA1, TAGLN3, TFCP2L1, NPAS2, CNN1, EIF2S3, RCAN1, MPZL1,
TESC, GMPS, HMGCS2, KRT81, MLF1, OAT, BSPRY, STATH, ELF3, MUC5B, SUPV3L1, COX5A, GRAMD1C, ZDHHC14, CNOT9, IL1R1, ZNF652, TGFA, PPIF, SGCG, P3H4, PNMA8A, FLOT2, CRELD2, GREB1,
TIMM22, AGTR1, TOB1, PDE10A, ATIC, ATP2A3, RTN3, ADO, SIM2, LYZ, SEMA5A, GNAL, USP13, LTBP1, INSR, AGBL5, GNPTAB, ANPEP, HERC2, CLN8, PID1, EHD3, IL7R, SEZ6L2, RAD54B,
COL10A1, PHKG2, CNTN1, TUFM, XPNPEP1, TFRC, TRAPPC12, SPINT2, BLTP2, TARP, PAK3, EIF6, ACAA1, GMDS, DDX21, BICC1, SLC44A4, NAAA, HSPA8, NPHS2, UROS, PGAP4, GNA14, CAST, QPRT
